Gene set: LJP007 HT29 24H-XMD-885-1.11
Species: Homo sapiens
Database: Enrichr library LINCS L1000 Chem Pert
Set type: genes differentially expressed after treatment with a drug or compound
Resource: https://clue.io/

Up-regulated or higher (54):
RGS4 S100A11 HSPB8 RGS13 PHACTR2 GPNMB ARG2 CAPG SPOCK1 CLTB SGK1 DDX3Y PRNP IGFBP6 NEU1 SQSTM1 EGFR CSTA IGKC BASP1 LXN FTH1 NPTXR SPINK2 DNM1
ASMTL PDE8B FBLN1 VSNL1 PALLD GOLGA8H TPST2 RGS5 MAFF SCPEP1 TAX1BP3 HTRA1 IGFBP7 C14orf132 NEFL SCAND1 LCN2 OLFM4 GSN LMO2 CCDC92 SERPINB1 MXRA7 RPS4Y1 PTCH1
DYNLT3 SHOX2 SLC24A3 COX7A1

Down-regulated or lower (40):
TRIM14, DFFA, SLC38A1, CHL1, MAL, GPM6A, CA12, DNAJC12, PON2, TUBB2B, GPM6B, SERPINA5, SOX4, GPR37, CFI, BST2, ALB, COCH, CD69, IGFBP5, MDK, RPS5, SGCE, HS3ST1, GAGE3,
C6orf62, POSTN, PEG10, NR2F6, LPL, AUTS2, KRT19, HPGD, DCT, AREG, SERPINE2, PDGFC, GLIPR1, TFAP2A, BPHL
